Gene set: Humanized Arx Dup24 Fine GSE90036 1
Species: Mus musculus
Database: Enrichr library RNAseq Automatic GEO Signatures Mouse
Study: GSE90036
Set type: genes differentially expressed between conditions of a GEO RNA-seq study

Up-regulated or higher (249):
Dcc Abcd2 Acmsd Adamts6 Adk Ahcyl Aldoc Alox8 Amd2 Antxr2 Baz1a Bbx Boc Brca1 Brcc3 Cad Capn6 Ccnf Cdk2 Cdk2ap1 Cecr2 Celsr1 Cenpf Cenpi Cep192
Cfl2 Chaf1a Chd7 Cldn20 Cnot12 Cpne3 Cracdl Ctdsp2 Cyp26b1 Dbx1 Dck Ddit4 Dhfr Dhx32 Diaph3 Dkc1 Dmrta1 Dock1 Dpy19l3 Dtl Dusp14 Dusp16 Dusp4 E130114P18Rik E2f3
Eif4e1b Elk4 Emx1 Emx2 Eomes Erdr1x Erf Etl4 Etv6 Exo1 Fam120a Fgfbp3 Flt1 Fos Fras1 Frrs1 Fzd2 Gabpb2 Gas2l3 Gcg Gem Gli2 Gli3 GM10702 Gm12194
Gm13461 Gm14410 Gm16209 Gm29383 Gm3468 Gm36189 Gm45140 Gm5069 Gm8172 Gm8850 Gm9027 Gm9726 Golim4 Grb10 Grin2c Gvin2 Gypc H2bc22 H2bc4 H3c1 H3c10 H3c13 H3c3 H3c4 Hdac9
Heg1 Hells Hes1 Hey1 Hhipl1 Hk2 Hmgb2 Hs3st3a1 Ier2 Ier5 Inhbb Iqgap3 Irs1 Itgav Itpka Jun Kdm6a Kif4 Klf3 Ldha Ldlr Lhx2 Limd1 Litaf Loxl1
Lpar4 Lrrc58 Ltbp3 Ly6c1 Masp1 Mcm2 Mcm3 Mcm4 Mcm5 Mcm9 Mfap2 Mfap4 Mgst2 Mib1 Mims2 Mmp14 Mpdz Msh6 Msi2 Mthfd1 Ncapg2 Ncaph Nek6 Nemp1 Nes
Neurod4 Neurog1 Neurog2 Nfatc4 Nhlh1 Notch1 Notch2 Npff Nrg1 Nrip3 Nrn1 Nup210 Otx1 Pagr1a Pard3 Pask Pcdh20 Pcdha4 Pex5l Pfas Pgk1 Phactr2 Piwil4 Plag1 Plagl1
Plce1 Plekha7 Pofut1 Pole Ppil3 Ppp1r15a Prdm16 Prdm5 Prr15 Prrx2 Prx Psat1 Psme2b Ptbp1 Ptgfrn Ptpru Qrfprl Qser1 Rasgrp1 Rdm1 Rhbdl3 Rnd2 Ror2 Rpl28-ps1 S1pr1
Sall1 Sap18b Sertad3 Sfxn5 Sh2d3c Shmt2 Six4 Ska1 Skp2 Slc12a2 Slc16a1 Slc30a10 Smo Sox3 Sox9 Sp1 Spsb1 Srebf1 St8sia6 Suclg2 Syce2 Tanc1 Tarbp1 Tbc1d4 Tbl2
Tex30 Tfap2c Tgif2 Tkt Tmem254 Tmem265 Tnfrsf19 Tnfsf15 Tob2 Topbp1 Trps1 Ttf2 Urod Usp1 Vangl2 Wee1 Wfdc2 Wnt5a Wwtr1 Yap1 Zfp36l1 Zfp516 Zfp536 Znrf3

Down-regulated or lower (250):
Dnajb11 Prnd Rxrg Prmt2 AK010878 Zdhhc23 Tmem132d Akr1c19 Gm20715 Ptger3 Cd99l2 Tshz2 Tmsb15b2 Gpr149 Mpp4 Ramacl Amacr Zfp804a Fscn2 Prkcz Prkar1b Pcdha1 Zbtb7c Tram1l1 Foxp1
Lrrtm2 Dmtn Fbxw17 Chd5 Gm10075 Ap3b2 GM13225 Agap2 Fcho1 Spo11 Gm18180 Begain Cd24a Mb21d2 Fam237b Dpp6 Lrrc51 Trbc2 Vti1b Gpr88 Cacnb3 Slc25a42 Avp Hexa Kcnh1
Trim67 Ubl5 1700048O20Rik Gm15267 Sowaha Pnp2 Prlhr Trpa1 Syt5 Rph3a Col6a4 Gabrg3 Gm9767 Celf5 Rapgef5 Csrnp3 Npy Gm8356 Kcnj8 H2-T7 Sebox Gm27029 Scn9a Osbpl6 Capn5
Gabrb3 Tmem200a Psd2 GM21967 Zfp57 Gm3298 Zscan18 Nrsn2 Hpgds Zfp788 Plxnc1 Eogt Pik3cd Gm42420 Fgf14 Gm12097 Gm20768 Septin5 Hs3st3b1 Gmppa Ptprm Bmerb1 Tmem169 Rusc2 Moxd1
Septin6 Calb1 Ccdc59 Atp9a Htr2a Gm9920 Eps8l1 Nans Jph3 Tmsb10 Ighm Gvin1 Chchd2l2 Cers6 Tha1 Ikzf1 Gabrq Dok3 Cdc50c Asap1 Six3 Rarb Rgs10 Smim45 Dclk3
Gm10110 Gm21663 Mc4r Gm3696 Catsperd Gm14584 Fxyd6 Gm21811 Trim46 Ptchd4 Tceal6 Vstm2a Actl6b Frs3 5730507C01Rik Myo3b Cacng2 7530416G11Rik 4930447C04Rik Gm17952 H4c18 Gm37601 Pou6f2 Hs6st2 Ifitm7
Kcnk3 Spon1 Ptpn5 Armc6 Usp29 Ift70b Klhl4 Tac1 Stmn2 Fgfr4 Spock1 B3gnt7 Pde7b Pithd1 Ubash3b Abcg4 Tma7 Sv2c Hs6st1 Bex2 BC004004 Klhl14 Gm3086 GM42742 Inpp5f
Phf11d Dok7 Dnm3 Arhgef9 Gm44060 Lratd1 Foxb1 Ptprn2 Smpd3 Alk Gm29216 Hs3st5 Gm8206 Pdik1l Cd200 Slx4ip Lrrc4 Gm8108 Trpc7 Cp Shc4 Zdhhc2 Smarca1 Nsg1 Adcy2
Coasy Tmem254 Rnf112 Rgs4 Nkx2-2 Zfp784 Frmpd1 Rpp21 Col15a1 Gm28551 Mogat2 Txnl4b 1700020L24Rik Gm10297 Gm17333 Gabra3 Slc38a5 Pam16 Gm37240 Svop Zfp1003 1700028J19Rik Mllt11 Prkar2b Gnal
Dpf1 Sim2 Rit2 Akap5 Gm14416 Nacad C5ar1 Tmem179 Slc6a1 Angpt2 Gm42878 Zim1 Stmn3 Tub H2-Q10 Minar2 Ptpro Tnfrsf1b Chn1 GM42416 4931422A03Rik Eml2 Camk1 C330018D20Rik Map4k2
